# BRD-A68865339

Organism: Homo sapiens
Source: Harmonizome dataset LINCS L1000 CMAP Chemical Perturbation Consensus Signatures
Set type: small molecule perturbation
Association: gene-small molecule associations by differential expression of gene following small molecule perturbation
Measurement: gene expression by L1000 assay

Increased expression (179):
CCND1, DSG2, AKT3, PPIF, ZKSCAN7, ZNF12, SLC38A1, CHTOP, IL15, RASSF9, ESF1, C1D, ZZZ3, PHLDA1, ZNF426, LONP2, DET1, CTBS, GUCY1B1, GALK2, LRP6, ZNF135, WASF3, FZD6, TSPYL5,
N4BP1, SIGLEC15, BTN1A1, IRS1, CD55, PDE10A, LRP12, ATP11B, PLCB4, B4GALT6, KRAS, SEMA3C, ZNF148, SLC12A8, BBIP1, THNSL1, RPP38, SKIC3, RECQL, NDE1, FCGR2A, TOGARAM1, RASA2, SETD6, TMF1,
CPPED1, ALG13, TFB2M, PTER, BICC1, PRND, LINC00667, DOCK4, SCN3A, MFAP5, ODR4, ZNF277, NUDT11, TMEM50A, KCNJ8, DUSP4, FGF13, PGAP4, MAP9, NFAT5, CEP15, PLAT, ATF1, BCL10, SYNJ2,
KRIT1, TLE1, ATP2B1, MARCKS, BICD1, VCAN, GSPT2, KCNJ2, TTC33, LINC00115, CCN4, USP25, BHLHE41, RPGRIP1L, ZFPM2, VEGFA, CLEC4E, CSGALNACT2, ADORA2B, TUSC3, TAF1D, IFT38, SPIN1, DOK5, CST1,
NUMB, SNUPN, FANCL, MINDY3, KAT6B, DYNC1LI2, BBX, NAMPT, USP3, RPL39L, DELE1, SP100, ERC1, SMC3, RWDD3, RUFY3, COL11A1, CMAS, CHST1, NEMF, RPS6KA5, L2HGDH, IBTK, PPP1R9A, ZNF623,
CEP170, CDC42EP3, CASD1, MGAT2, MCFD2, SNRPA1, SH2D3C, CCZ1B, SMAD3, RSRC1, RHOQ, MAU2, RBM41, TGIF1, NUBPL, PRKD1, DNAJB14, LDLRAD4, AZI2, TMEM33, YARS2, PTGIS, TM4SF1, ITGAX, TMEM260,
MICAL2, PTGER2, GPSM2, POLH, SOAT1, ATRX, SPRY1, PLXNC1, CRIM1, ARHGAP6, TMEM100, SNAI2, NUDT9, SUGP2, RNF13, PLS1, CNIH1, AHR, HERC3, STAG2, HMGXB4, SOS1, PYROXD1, SPRED2, ANKRA2,
SGCE, EPYC, ZNF133, FLCN

Decreased expression (326):
YKT6 ABCF3 POLD1 ILK MYBL2 HROB ILRUN PTOV1 ABCD1 NCAPH GRIK5 NCAPH2 MGAT1 SLC25A1 CD2BP2 APOE CLTB KLHL11 SAE1 ELANE CALM3 PKMYT1 WAS MBD3 POLE
ETFB SNTA1 MAP3K10 LGMN LMF2 CIDEA PPP2R1A NRBP1 KITLG WNT4 SNRNP200 NPLOC4 WDR62 EPB41L4A ESPL1 LIG1 TP73 S1PR2 CLPTM1 GPC1 CPAP TPSD1 PSMC4 BIRC5 UGGT1
VAMP3 SLC7A10 ARPC5L LAGE3 RHOG KIFC1 ERCC2 LIM2 RAC3 NTN1 RPS9 RETSAT TROAP ATP6V0D1 RSPH14 SLC2A8 TECR CENPA FOXH1 B3GNT4 PAK4 SYP FOXB1 ATP4A ASIP
NOSIP CREB3 CDT1 AP2S1 SSNA1 NHERF1 OAZ2 C11orf16 GPATCH3 TMED9 SH3BP1 BAK1 PITX3 TAOK2 SLC25A28 SSBP3 SZRD1 HIF3A DDX6 RBMXL2 RANGAP1 AGPAT1 AZU1 ARHGEF4 PRSS50
CCNK TBKBP1 CDC25A CALB2 SLC4A3 RETREG3 TPX2 POU5F1B PPP2R5D ATP6AP1 CNN2 GYS1 PYY CENPO DEFA4 USP5 CHIA NELL2 UBAC1 RBM14 ATAD3A KCNQ2 DPF1 MAGEB2 PPP2R2D
NAP1L4 PLPPR3 DCTN5 TIMP2 PPM1G SPAG5 CLIC3 GLRX5 PPP6R3 LMO1 MAPK11 KLF15 MED9 UBE2M CDCA4 UBE2S TMEM132A ATXN7L3B TAF10 GFAP HNRNPUL2 PRPF6 SNX17 NLGN3 TUBB3
EPX SCN4A DGKQ CDK5 USP39 RAB35 CCNF BSCL2 EML2 MLN DNAJC7 PRG3 DCXR VCX2 NHLH1 AAAS MTHFR DPM2 RECQL4 PLEKHJ1 SLC9A3 SNX6 DGKZ GP9 DNASE1L3
ANXA6 CA5BP1 H2AC14 POU3F1 AURKB KCNAB3 TLE3 GTF2A1 PTCRA PGLYRP1 ARPC4 POR GPX3 RASSF8 CARS1 PLOD1 ADRA1B PLK1 RPS6KB2 INPP5J FNDC4 GPR37L1 AGT IGFBP2 RXFP3
SOX2 BSG CACNA1F PPP1R2C TMEM59L COX8A GUCY2D CHEK2 CLSTN1 TNFSF18 TLX3 PTPA FCGRT PDCD1 NOCT GSK3A TATDN2 FLOT2 RIBC2 AVPR1A FZD9 SDHAP1 SLC5A2 IFT122 LBX1
LMTK2 SEC61A1 PIP5K1A CADM4 EMD PDE7B PRLH RUSC1 PREB GRIN2D VAX2 MYH7B GPX4 CHMP1A ADIPOR2 CAPZB TEF AP1B1 NUCB1 RECQL5 PCYT2 PAX3 RASSF1 GNAI2 SCARB1
FLAD1 CDKAL1 FOXL1 RAB5IF MS4A3 LUZP4 MAN1B1 WDR25 ARR3 ETV2 SGTA POMC SNAPC2 KIF22 RUVBL2 GALR2 RFWD3 ALDH9A1 EIF4EBP2 CYTH2 BAZ1B CYP4F12 RNASE3 HSPB1 TRIM28
ACE EXOSC9 OTUD7B CRYBA1 FKBPL HAMP MVD GPR135 ISOC2 SLC5A6 CAMP KREMEN2 POLA2 RND2 PGPEP1 ATOH1 NTN3 NDUFB11 PHF10 CS PRTN3 TUBG1 ALDH4A1 TMEM222 FUS
MYBPC3 RNASET2 STARD3 CCDC85B ARFRP1 SIX5 RPA2 PCDHA10 NKX2-5 TAF15 MAPK3 ART1 CXXC1 MT3 NPFFR1 KLK15 SAC3D1 ANKHD1 BTNL2 LIMK1 MRPL12 SYMPK WDR4 NAGA ECH1
SEMA6C
